Organism: Homo sapiens
Source: Enrichr library LINCS L1000 Chem Pert
Set type: genes differentially expressed after treatment with a drug or compound
Resource: https://clue.io/

Up-regulated or higher (184):
ABCD3, ACAD8, ACAN, ACAP1, ACSF2, ADCYAP1, AGO2, AIMP2, AK2, AKR1C3, ALDH18A1, AMDHD2, ANGPT2, ANGPTL2, AP2S1, APOE, APOO, AQP1, ARHGAP19, ARHGAP28, ARHGEF6, ARID5B, ARIH1, ART1, ATG9A,
ATP11A, ATP2B1, ATP5F1D, ATP5MJ, ATXN10, BAP1, BCL6, BIN1, BRS3, C11orf71, CA14, CACNG4, CACNG5, CALD1, CAPN10, CASP10, CASP8, CAV2, CBX3, CCDC59, CCND2, CCND3, CD44, CDKN1C, CEACAM21,
CEP76, CERS4, CETN1, CFH, CHD7, CHD8, CHI3L1, CHMP1B, CLDN7, CNPY2, CNTNAP2, COL6A1, COPZ2, CORIN, CORO1A, CPEB3, CPLX2, CREB1, CSNK2A1, CTBP1, CYP51A1, DCTN2, DNAJB4, DNAJC9, DPM2,
DPYSL3, DSG2, DTL, DTWD1, DUS4L, DUSP5, EFHD1, EGF, EHD1, EMC7, EPB41L3, EPOR, EPS15, ERAP1, EVL, FAAP100, FBXL12, FLJ42627, FOXC2, FOXF1, FRY, GAPVD1, GFRA2, GJD2, GLO1,
GOLGA1, GPC1, GPR107, GRIN2A, GTF2H2B, GZMA, H2BC4, HCK, HIPK3, HNF4A, HNF4G, HOMER2, HOXA1, HSF1, HSPH1, IGHM, IL16, IPO7, ITGA2B, ITGB2, JPT2, KAT6A, KCNK1, KCNK7, KRT18,
LINC00588, LOXL3, LTBP4, MELK, METTL16, MYOZ2, NABP1, NOS3, NOX5, NPTN, NPTX1, NSUN6, NUSAP1, ODAD2, OGG1, P4HTM, PAX4, PGRMC1, PHKB, PLCE1, PLPBP, PLSCR3, PPIL2, PPP1R17, PPP2R5C,
PRCP, PRKAG2, PSMA2, PSTPIP2, PTMA, PTPRF, PWP1, RAB11A, RAD50, RAD51C, RAP1GAP, REG1CP, RHPN1-AS1, RPL28, SERPINB2, SGF29, SLC14A2, SMYD3, SYK, TADA3, TAF1A, TBC1D1, TBXA2R, TCP10L3, TGFB2,
TMEM63A, TPI1, UBE2C, UBQLN2, XPNPEP1, ZBTB3, ZNF16, ZNF512B, ZNF91

Down-regulated or lower (152):
ABCG1, ACAT1, ACYP2, ADAM20, ADCK2, ADH1B, ADK, AKAP1, ALMS1, ALOX5, ALPK3, ALX4, AMACR, AMBN, ANKRD12, ANXA2P1, ANXA2P2, APBB2, APRT, ARHGAP25, ARHGAP33, ARHGEF12, ARL3, ASAP3, ASMT,
ATP2B3, ATP7A, ATXN7L1, AURKA, BBLN, BHLHE40, BNC2, BNIP3L, CA4, CACNA2D1, CACNB2, CADM4, CANT1, CAPN3, CAPN9, CAPNS1, CASKIN2, CAT, CCDC144A, CCDC28B, CCN2, CCNK, CCR1, CD24, CD4,
CD81, CENPC, CEP97, CHN2, CLCN3, CLDN11, CLEC4A, CLN3, COIL, COPB2, CROCCP3, CSNK1A1, CSNK2A1, CSPG4, CSTF1, CTLA4, CTSE, CTSH, CTTN, CYBB, CYP2A7, DAGLA, DALRD3, DCAF6, DCAF7,
DENR, DHX9, DIO3, DLGAP5, DNAH3, DOCK6, EFNA5, EIF3K, EP300, EPB41L1, EPHB1, EPOR, EVA1B, FAM53B, FBXO11, FBXO38, FER, FEZ1, FKBPL, FMO5, FOXO4, FRMPD4, FZD9, GABPB1-IT1, GBE1,
GFI1, GNAL, GNAS, GNAT1, GNB1, GPC1, GRK1, H3C7, HAND2, HBB, HBQ1, HDAC6, HGFAC, HIVEP2, HK3, HNRNPL, HS3ST3A1, IGF2R, IGFBP6, ITSN2, JMJD7, KCNH1, KDR, KLF9, LBR,
LPGAT1, LYRM1, MAGOHB, MAPKAPK2, NOSIP, NPEPL1, NPRL2, PFKL, PLS1, PLSCR1, PPOX, PRR5, RETREG2, RUVBL1, SERPINE1, SLC75A1, SLF2, SNHG20, STAT5B, TAT, TBX3, TCF3, TMCO1, TMEM109, TRIM2,
XPNPEP3, XRCC4

Gene set: CPC002 PC3 24H-cinobufagin-10.0
